# Rosiglitazone_NCI-H23

Organism: Homo sapiens
Source: Harmonizome dataset Tahoe Therapeutics Tahoe 100M Perturbation Atlas
Set type: drug perturbation
Association: gene-drug perturbation associations by differential expression of gene following drug perturbation
Measurement: gene expression by RNA-seq

Rosiglitazone perturbation in NCI-H23 cell line (Tahoe Therapeutics)

Increased expression (100):
HSP90AB1, AKAP12, NPM1, ERRFI1, HSPA5, TXNRD1, HNRNPA2B1, TPM3, BZW1, IPO7, OGA, KPNA4, YWHAE, DNAJC5, CSDE1, HNRNPU, TOP2B, SET, PRKDC, EIF4B, SNRNP200, ZFC3H1, CAMTA1, HSPD1, LRPPRC,
NIPBL, STAT1, DSPP, CALM2, UBR5, HNRNPA1, ANXA5, OGT, ITGB1, KDM2A, ANO6, NCKAP1, USP9X, SYNCRIP, PPP2R2A, SYNE2, RTN4, SPAG9, CKAP5, MYH9, POLR2B, PRPF8, EIF3A, KDM3A, SFPQ,
TFG, FUBP1, ZFAND3, RPL3, HSPA8, GNAI3, MATR3, SF3B1, ANKRD36, PTGES3, DDX5, DYNC1H1, TAS2R14, EEF1A1, CLTC, NUP58, CSNK1A1, BCAP31, YWHAZ, YES1, RBM39, MYL6, PPM1B, MKLN1, HNRNPA3,
LUC7L2, PTPN11, TSR1, CDC73, SPTBN1, MORF4L2, KLF7, RAD21, HNRNPH3, MACF1, NAMPT, YWHAG, CTNNA1, PPP1CB, BCLAF1, SERINC1, RRM2, PPP3R1, ETNK1, XPO1, WDR26, KIF5B, NSUN2, THOC1, ADAM17

Decreased expression (100):
GAPDH, TMSB10, EGR1, YBX3, VIM, MT2A, RPL35A, PTMA, TPI1, RPLP1, PFN1, RPS3, RPS19, RPL37, RPL37A, RPS8, RPS21, RPS29, RPL23, RPL12, RPL36, ITPR2, HLA-B, RPL31, RPS27,
RPL34, RPL9, RPL8, GRAMD1B, RPL32, RPL5, ATP1B3, RPLP2, ACTG1, RPL19, FTL, TFPI2, TPT1, RPS15, IFI6, RPS10, RPL28, MYL12B, RPS27A, RPL30, RPL26, RPS4X, KTN1, RPS13, TPM2,
RPL38, NACA, AKAP9, RPS12, RPL18, ERO1A, PHLDA1, LAMTOR5, RIMS2, YWHAB, BPTF, WSB1, RPL27, DEK, RPL35, S100A11, PKM, GNAS, ATP5F1E, RPS24, VDAC1, RPS14, EGFR, MTHFD1L, SLC2A3,
PABPC1, PTP4A2, RPS25, IGF2, PHF14, HELZ2, HMGA1, RPS23, ARPC2, EML4, MCL1, EIF5B, PPDPF, PRH1, BRD4, TAPBP, MT1X, PSMA7, POTEF, RPS6, RPS16, TUBA1C, RPL36A, ATP5F1B, SMIM44
